Gene list: LJP008 HT29 24H-I-BET-10
Species: Homo sapiens
Database: Enrichr library LINCS L1000 Chem Pert
Set type: genes differentially expressed after treatment with a drug or compound
Resource: https://clue.io/

Up-regulated or higher (63):
ABCA1, ADAMTS5, AKR7A2, ARMCX1, ASAP2, ASPH, ATF3, BTG1, CADM1, CCDC92, CCK, CCNG2, CD24, CD36, CHMP1B, COX7A1, CPNE3, CSRP2, CTSB, DDX3Y, ENPP1, FAM50A, FBXO11, FBXO2, GPM6B,
GSTM3, GSTT1, GULP1, H1-2, H2AC6, H2BC12, HSPA1A, ISG20, KDM5D, MAF, MIR22HG, NCK2, NPTX2, OLFM1, PALLD, PDE8B, PHYH, PLA2G7, PLAU, RAB4A, RB1CC1, RPS4Y1, SAT1, SCAND1, SELENOP,
SLC24A3, SQSTM1, SULT1A1, SULT1A2, TBX3, TMSB15A, TSPAN31, TUBA1A, UBE2A, WASHC4, WIPI1, YPEL5, ZNF274

Down-regulated or lower (78):
- MRPS30 (mitochondrial ribosomal protein S30)
- ARHGDIB (Rho GDP dissociation inhibitor beta)
- FSCN1 (fascin actin-bundling protein 1)
- FPGS (folylpolyglutamate synthase)
- RPIA (ribose 5-phosphate isomerase A)
- CPB1 (carboxypeptidase B1)
- SERPINE2 (serpin family E member 2)
- ANP32B (acidic nuclear phosphoprotein 32 family member B)
- AQP1 (aquaporin 1 (Colton blood group))
- KLK11 (kallikrein related peptidase 11)
- KCTD12 (potassium channel tetramerization domain containing 12)
- SF3A2 (splicing factor 3a subunit 2)
- HP (haptoglobin)
- JPT2 (Jupiter microtubule associated homolog 2)
- BCAT1 (branched chain amino acid transaminase 1)
- FASN (fatty acid synthase)
- CRYZ (crystallin zeta)
- FA2H (fatty acid 2-hydroxylase)
- SNRPA1 (small nuclear ribonucleoprotein polypeptide A')
- SPRY2 (sprouty RTK signaling antagonist 2)
- CTSH (cathepsin H)
- MBNL2 (muscleblind like splicing regulator 2)
- DHCR24 (24-dehydrocholesterol reductase)
- TSPAN8 (tetraspanin 8)
- IGFBP4 (insulin like growth factor binding protein 4)
- C7 (complement C7)
- IGL (immunoglobulin lambda locus)
- SORL1 (sortilin related receptor 1)
- IGF1 (insulin like growth factor 1)
- MYC (MYC proto-oncogene, bHLH transcription factor)
- EIF1AX (eukaryotic translation initiation factor 1A X-linked)
- EPN2 (epsin 2)
- MCM2 (minichromosome maintenance complex component 2)
- EREG (epiregulin)
- TNFAIP6 (TNF alpha induced protein 6)
- MAOB (monoamine oxidase B)
- HSPD1 (heat shock protein family D (Hsp60) member 1)
- ASRGL1 (asparaginase and isoaspartyl peptidase 1)
- DKK1 (dickkopf Wnt signaling pathway inhibitor 1)
- HSPE1 (heat shock protein family E (Hsp10) member 1)
- PXMP2 (peroxisomal membrane protein 2)
- CD200 (CD200 molecule)
- CEACAM5 (CEA cell adhesion molecule 5)
- IGHM (immunoglobulin heavy constant mu)
- PRPS2 (phosphoribosyl pyrophosphate synthetase 2)
- MAL (mal, T cell differentiation protein (MAL blood group))
- NOP56 (NOP56 ribonucleoprotein)
- COL1A1 (collagen type I alpha 1 chain)
- SEMA4D (semaphorin 4D)
- FXYD5 (FXYD domain containing ion transport regulator 5)
- LSM5 (LSM5 homolog, U6 small nuclear RNA and mRNA degradation associated)
- ENG (endoglin)
- HS3ST1 (heparan sulfate-glucosamine 3-sulfotransferase 1)
- AQP3 (aquaporin 3 (Gill blood group))
- GATM (glycine amidinotransferase)
- ELOVL6 (ELOVL fatty acid elongase 6)
- PYCR1 (pyrroline-5-carboxylate reductase 1)
- SKP2 (S-phase kinase associated protein 2)
- SPRR3 (small proline rich protein 3)
- XIST (X inactive specific transcript)
- SCEL (sciellin)
- RAPGEF5 (Rap guanine nucleotide exchange factor 5)
- POLR2I (RNA polymerase II subunit I)
- KLK10 (kallikrein related peptidase 10)
- SLC27A2 (solute carrier family 27 member 2)
- SLC35F2 (solute carrier family 35 member F2)
- STEAP1 (STEAP family member 1)
- SLC7A5 (solute carrier family 7 member 5)
- TIMM9 (translocase of inner mitochondrial membrane 9)
- POLE2 (DNA polymerase epsilon 2, accessory subunit)
- IVNS1ABP (influenza virus NS1A binding protein)
- KRT18 (keratin 18)
- TMEM97 (transmembrane protein 97)
- FABP5 (fatty acid binding protein 5)
- TMEM109 (transmembrane protein 109)
- IGLL3P (immunoglobulin lambda like polypeptide 3, pseudogene)
- LDHB (lactate dehydrogenase B)
- CD48 (CD48 molecule)
